# BRD-K72451865_-666_MCF7_24.0_h_10.0_um

Organism: Homo sapiens
Source: Harmonizome dataset LINCS L1000 CMAP Signatures of Differentially Expressed Genes for Small Molecules
Set type: small molecule perturbation
Association: gene-small molecule associations by differential expression of gene following small molecule perturbation
Measurement: gene expression by L1000 assay

Increased expression (86):
VAT1 WARS1 H2AC6 PRTN3 DUSP1 EIF1 SCGB2A1 TSC22D3 RAP1GAP GAB2 DDX21 DARS1 MAP7 DUSP4 CBS GATA6 GDF15 GABBR2 EPRS1 SARS1 1060P11.3 SLC7A11 GNAQ CDKN1A ACTN1
KRT23 ATF4 NUPR1 SQSTM1 BCL11A YARS1 S100A8 HMOX1 ARHGEF2 H2BC21 CERS6 KLF4 FNDC3B MMP7 SERPINB1 SLC7A1 STC2 IFRD1 PRUNE2 TPM4 ELANE PAPSS1 YBX3 CTSL KLF6
ABLIM1 CD163 TSKU AREG RSL1D1 DDIT4 NEBL DAPK1 LGR5 GARS1 LAMP3 KRT81 COPA PAWR AARS1 PTP4A1 TPM2 ACTA1 PHGDH NNMT GADD45A IARS1 TGFBI MYC NFIL3
S100A14 CD24 ASNS NARS1 EMX2 CD55 VEGFA TRIM16 TTN SH3YL1 PSAT1

Decreased expression (78):
S100A4, NUDT1, BST2, MELK, HACD3, STMN1, DHFR, SNRNP25, COXFA4, PNP, ASF1B, CDC25A, RFC5, EIF5A, BIRC5, MCM10, PCLAF, NR2F2, SS18L2, COX7B, PTTG1, PLIN1, DUT, BAG3, DTL,
C7, FANCI, MCM5, H4C3, SKIC8, GINS2, CCNA2, MICB, CXCL12, LIG1, POLE2, FEN1, CDK1, ABHD3, GATM, ATAD2, ISOC1, NHERF1, PPIF, CDCA4, DHRS2, CMC2, FASN, OLFM1, GSTM3,
PXMP2, CENPN, SUV39H1, SERPINF1, H2AX, PRIM1, MYCBP, NPY1R, TK1, RRM2, ADI1, TFPI2, IFT25, HOXC6, CFH, GHR, SC5D, HAT1, GINS1, SNRPG, ZWINT, NAT1, CDC42, SNRPA1, SLBP,
PCNA, RPA3, GCH1
